Silenced gene: PGM1
Species: Homo sapiens
Database: CM4AI KOLF21J CRISPRi Gene Perturbation Atlas, Harmonizome

Up-regulated genes (188):
ACER1, ADGRA1, AKAP6, AKR1A1, ANGPTL6, ANKHD1, ANKRD65, ANXA10, APOC2, APOL6, ATL1, AVPR1A, BAG2, BCAR3, BCL2A1, C16orf95, C1orf87, C1QL2, CASQ2, CATSPERZ, CCDC70, CCR9, CD160, CD22, CD6,
CEPT1, CFAP300, CHAT, CHRNA1, CHRNA7, CIITA, CIMAP1B, CISD2, CRB1, CRYBB2, CXorf65, CYP17A1, DMRTB1, DSPP, DUSP10, EIF2S2, ELAVL2, EML4, F2RL3, FAIM2, FAM151A, FAM184B, FAM240A, FBLN2, FBXO43,
FBXO47, FES, FIMP1, FOLR1, GAL3ST1, GIMAP2, GNL1, GNLY, GOLGA8T, GPAT2, GPR61, GUCY2F, H3C14, HAUS8, HBA1, HHLA2, HK3, HLA-DQA1, HMX1, HP, HRG, IFNE, IL10RA, IL12RB1, IL17B,
IL17RC, IL6, IL9R, IRF5, ITIH2, JCHAIN, KCNK4, KDM5B, KRT13, LCN12, LGALS14, LGSN, LMNTD1, LRRC10B, LRRC24, LY6G6C, LY6H, MAEL, MAL, MAP3K7CL, MCF2L2, MCIDAS, MDM2, MED7, MGAM,
MINAR2, MPP4, MUCL3, MYL6, NCR3, NLK, NOXO1, NT5C1A, NUTM2B, NYNRIN, OR10A6, OR2D2, OR51A7, OSR1, PDE1B, PDPK1, PECAM1, PENK, PI16, PIP5K1A, PLAAT2, PLK5, PNPLA3, POTEI, PPP1CA,
PRDM8, PRG4, PRH2, PRSS1, PSAPL1, PSAT1, PSMA6, RAD51AP2, RASAL3, RBM44, REP15, ROM1, RPA4, RPS18, RPS29, SCNN1B, SCT, SGPP2, SHPK, SLC25A31, SLC36A3, SLC39A3, SLC46A2, SLC6A13, SLFN11,
SLFN12L, SMIM17, SMIM22, SNAPC3, SNAPC5, SPINK9, SRPRA, ST6GALNAC1, STMN1, STYK1, SULT6B1, SYNC, SYTL4, TAGLN, TAL2, TBC1D3B, TECPR2, TEDC2, THEM5, TIMM17A, TMC2, TMCO2, TMEM151A, TMEM192, TMEM271,
TNFSF14, TNR, TRA2B, TTR, TWIST1, USF1, UTS2R, WDR62, XAF1, XXYLT1, ZBTB8B, ZNF701, ZXDB
